Organism: Homo sapiens
Source: Harmonizome dataset Tahoe Therapeutics Tahoe 100M Perturbation Atlas
Set type: drug perturbation
Association: gene-drug perturbation associations by differential expression of gene following drug perturbation
Measurement: gene expression by RNA-seq

Increased expression (100):
FNDC3B, PICALM, EPS8, KRT17, NAMPT, TSC22D2, HIF1A, B4GALT5, DSPP, PLAT, ARRDC3, ELF3, SPAG9, LMO7, KYNU, ZFAND3, DSCAM, MUC4, ERO1A, CTNND1, SOD2, HSPA5, KDM3A, TC2N, UBE2H,
ARHGEF12, MYH9, CD55, KDM6A, EZR, SMOC1, ELF2, GALNT2, WARS1, USP9X, UBR5, STK24, YWHAZ, NRIP1, B4GALT1, MACF1, TXNRD1, XPO1, UBA6, PGK1, TFG, CCNY, FGD4, MAP4K4, OGA,
TNIP1, GRB10, SPTBN1, GAREM1, BHLHE40, TM9SF2, ACSL3, HSP90AB1, DYRK1A, ECT2, FOXO1, CTNNA1, ATP2C1, DAPK1, SMAD3, SDC4, RNF19A, NCKAP1, LYN, H1-4, WAC, FXR1, AHR, LRRC1, MTAP,
OXSR1, EFNA5, KMT2E, NDRG1, KLF7, FAR1, RIOK3, FHIP1A, UBR2, STAT3, SCD, PTK2, CDC42BPB, KCNK1, RNF149, RYK, DENND4C, LRRFIP2, MBOAT2, NEK7, KMT2C, DDIT4, GFPT1, GARS1, CTNNB1

Decreased expression (100):
- GAPDH (glyceraldehyde-3-phosphate dehydrogenase)
- HMGA1 (high mobility group AT-hook 1)
- MAML2 (mastermind like transcriptional coactivator 2)
- ACTG1 (actin gamma 1)
- LAMA4 (laminin subunit alpha 4)
- TPT1 (tumor protein, translationally-controlled 1)
- RPS6 (ribosomal protein S6)
- DCBLD2 (discoidin, CUB and LCCL domain containing 2)
- POTEF (POTE ankyrin domain family member F)
- EGR1 (early growth response 1)
- RPL35A (ribosomal protein L35a)
- ITGA2 (integrin subunit alpha 2)
- EMP1 (epithelial membrane protein 1)
- RPS8 (ribosomal protein S8)
- INPP4B (inositol polyphosphate-4-phosphatase type II B)
- EGFR (epidermal growth factor receptor)
- ANXA2 (annexin A2)
- TMSB10 (thymosin beta 10)
- HLA-B (major histocompatibility complex, class I, B)
- FN1 (fibronectin 1)
- ITGBL1 (integrin subunit beta like 1)
- SVIL (supervillin)
- RACK1 (receptor for activated C kinase 1)
- PABPC1 (poly(A) binding protein cytoplasmic 1)
- INHBA (inhibin subunit beta A)
- HERC4 (HECT and RLD domain containing E3 ubiquitin protein ligase 4)
- ITGA3 (integrin subunit alpha 3)
- FUT8 (fucosyltransferase 8)
- ASAP1 (ArfGAP with SH3 domain, ankyrin repeat and PH domain 1)
- SMURF2 (SMAD specific E3 ubiquitin protein ligase 2)
- HDAC9 (histone deacetylase 9)
- RPS19 (ribosomal protein S19)
- KRT19 (keratin 19)
- RPLP1 (ribosomal protein lateral stalk subunit P1)
- RUNX1 (RUNX family transcription factor 1)
- TM4SF1 (transmembrane 4 L six family member 1)
- ASPH (aspartate beta-hydroxylase)
- F3 (coagulation factor III, tissue factor)
- LAMB3 (laminin subunit beta 3)
- IMMP2L (inner mitochondrial membrane peptidase subunit 2)
- RPL12 (ribosomal protein L12)
- KRT7 (keratin 7)
- PLSCR1 (phospholipid scramblase 1)
- LAMC2 (laminin subunit gamma 2)
- HLA-A (major histocompatibility complex, class I, A)
- TPM4 (tropomyosin 4)
- MT2A (metallothionein 2A)
- ETS1 (ETS proto-oncogene 1, transcription factor)
- FOSL1 (FOS like 1, AP-1 transcription factor subunit)
- SAMD4A (sterile alpha motif domain containing 4A)
- RPL19 (ribosomal protein L19)
- RNF213 (ring finger protein 213)
- ERBIN (erbb2 interacting protein)
- PARP14 (poly(ADP-ribose) polymerase family member 14)
- TJP1 (tight junction protein 1)
- IFI27 (interferon alpha inducible protein 27)
- CD44 (CD44 molecule (IN blood group))
- MACC1 (MET transcriptional regulator MACC1)
- SLC12A2 (solute carrier family 12 member 2)
- RPL37A (ribosomal protein L37a)
- RAB7A (RAB7A, member RAS oncogene family)
- INTS6 (integrator complex subunit 6)
- TMSB4X (thymosin beta 4 X-linked)
- RASAL2 (RAS protein activator like 2)
- EIF1 (eukaryotic translation initiation factor 1)
- RPS13 (ribosomal protein S13)
- VCL (vinculin)
- RPL31 (ribosomal protein L31)
- ARHGEF28 (Rho guanine nucleotide exchange factor 28)
- PLAU (plasminogen activator, urokinase)
- FTL (ferritin light chain)
- SLC35F3 (solute carrier family 35 member F3)
- SMYD3 (SET and MYND domain containing 3)
- B2M (beta-2-microglobulin)
- RPL28 (ribosomal protein L28)
- PPDPF (pancreatic progenitor cell differentiation and proliferation factor)
- N4BP2L2 (NEDD4 binding protein 2 like 2)
- RPS24 (ribosomal protein S24)
- G0S2 (G0/G1 switch 2)
- EIF2AK2 (eukaryotic translation initiation factor 2 alpha kinase 2)
- HSP90AA1 (heat shock protein 90 alpha family class A member 1)
- SIPA1L3 (signal induced proliferation associated 1 like 3)
- HMGA2 (high mobility group AT-hook 2)
- RPL34 (ribosomal protein L34)
- SQSTM1 (sequestosome 1)
- CCND1 (cyclin D1)
- LOC102724023 (glutamine amidotransferase class 1 domain containing 3B)
- RPL23 (ribosomal protein L23)
- CDK6 (cyclin dependent kinase 6)
- LY6E (lymphocyte antigen 6 family member E)
- RPS3 (ribosomal protein S3)
- RPS23 (ribosomal protein S23)
- BACE2 (beta-secretase 2)
- EHBP1 (EH domain binding protein 1)
- ARHGAP29 (Rho GTPase activating protein 29)
- BLZF1 (basic leucine zipper nuclear factor 1)
- ARHGAP5 (Rho GTPase activating protein 5)
- RPL37 (ribosomal protein L37)
- OSBPL3 (oxysterol binding protein like 3)
- RPS29 (ribosomal protein S29)

Gene set: Pitavastatin (Calcium)_Panc 03.27
Pitavastatin (Calcium) perturbation in Panc 03.27 cell line (Tahoe Therapeutics)
